Organism: Homo sapiens
Source: Enrichr library LINCS L1000 Chem Pert
Set type: genes differentially expressed after treatment with a drug or compound
Resource: https://clue.io/

Up-regulated or higher (198):
AASS, ABCA4, ABHD2, ABI2, ABI3BP, ACOX3, ACSF2, ACTG1, ACTL7A, ADCK2, ADCY2, ADCYAP1, ADH5, ADIPOR1, ADRA2B, AKR1B1, AKT1, ANK1, ANKMY1, ANXA11, AP1S1, AP3S2, APMAP, APOE, APPBP2,
ARHGAP19, ARHGAP22, ARHGEF15, ARHGEF3, ASCL3, ASIC2, ASMTL, ATG9A, ATP11A, ATP5F1D, ATXN2L, B3GALT4, BAP1, BIRC2, C2CD5, CACNG4, CACNG5, CALU, CAPN10, CASQ1, CBLL1, CCDC106, CCDC144A, CCL25, CCR9,
CD163, CD300A, CD93, CDC14A, CDC14B, CDC25B, CDC42EP1, CDC42EP2, CDHR1, CDKN2D, CEP68, CEP72, CEP76, CEP85, CERS4, CFH, CLEC16A, CLEC4A, CLU, CNKSR1, COCH, CORO1A, COX7C, CPA2, CPD,
CYP2R1, CYP2W1, DARS1, DCAF11, DCTD, DDX28, DMWD, DNAI2, DNAI7, DNAJC6, DPM2, DPT, DST, DTX2, EMSY, ENPP1, ENSA, EPOR, ERG, ERLIN1, ESD, FBXL12, FERRY3, FLJ42627, FOSL2,
FOXC2, FRYL, FSTL3, GATA1, GNA11, GOLGA1, GRID2, GRK6, GRM5, GRN, GTF2F1, GTF2H3, HIC2, HLA-DRA, HLF, HNF4G, HNRNPAB, HSD17B11, IDUA, IFNW1, IKBKB, IKBKE, INTS3, IPO7, ISL1,
ISYNA1, ITGB3BP, ITPR1, ITSN1, IVNS1ABP, JPT2, KCNJ12, KDM4A, KIF2C, KIF5C, KLHL21, LAP3, LONP2, LRRC14, MIA2, MPC2, MPIG6B, MVB12B, NABP1, NEU2, NFATC3, NFKBIA, NKAPD1, NOX4, NOX5,
NPHP4, NPR2, NR4A1, NRP2, NUBP2, OR2B2, PATJ, PAX4, PKP3, PLCE1, PLS1, PNMA2, POU3F2, PPIL2, PPP6R1, PROM1, PRY, PSMB8, PTK2B, PTPRO, PUDP, RAP1GAP, RBM15B, REG1CP, SMC1A,
SNCA, SORBS3, SPACA9, SPAG7, SUB1, SYTL2, TAFAZZIN, TCP11L1, TLCD3A, TMCC1, TMEM156, TMEM230, TMEM97, TRAPPC3, TRIM13, UBE2C, UBQLN2, UNC93B1, VAV3, VWA7, WASHC3, WWC2, ZWINT

Down-regulated or lower (71):
- CRISP3 (cysteine rich secretory protein 3)
- C22orf46P (chromosome 22 open reading frame 46, pseudogene)
- CDC42 (cell division cycle 42)
- CALM3 (calmodulin 3)
- CNTN2 (contactin 2)
- DMAC2 (distal membrane arm assembly component 2)
- SEC61A2 (SEC61 translocon subunit alpha 2)
- ANXA5 (annexin A5)
- GABBR1 (gamma-aminobutyric acid type B receptor subunit 1)
- EVA1B (eva-1 homolog B)
- HLA-DRA (major histocompatibility complex, class II, DR alpha)
- CSNK1A1 (casein kinase 1 alpha 1)
- SNTB2 (syntrophin beta 2)
- CAPN2 (calpain 2)
- TIMM17B (translocase of inner mitochondrial membrane 17B)
- BCAR3 (BCAR3 adaptor protein, NSP family member)
- GFI1B (growth factor independent 1B transcriptional repressor)
- CLTB (clathrin light chain B)
- CASP2 (caspase 2)
- HACD3 (3-hydroxyacyl-CoA dehydratase 3)
- KCNK15 (potassium two pore domain channel subfamily K member 15)
- DEGS1 (delta 4-desaturase, sphingolipid 1)
- CYP2A7 (cytochrome P450 family 2 subfamily A member 7)
- RPL39L (ribosomal protein L39 like)
- AURKA (aurora kinase A)
- CDS1 (CDP-diacylglycerol synthase 1)
- FLNB (filamin B)
- RXYLT1 (ribitol xylosyltransferase 1)
- ITCH (itchy E3 ubiquitin protein ligase)
- CENPA (centromere protein A)
- CR2 (complement C3d receptor 2)
- BMP1 (bone morphogenetic protein 1)
- ATG2B (autophagy related 2B)
- LPGAT1 (lysophosphatidylglycerol acyltransferase 1)
- DPP6 (dipeptidyl peptidase like 6)
- FXYD6 (FXYD domain containing ion transport regulator 6)
- AJAP1 (adherens junctions associated protein 1)
- CD86 (CD86 molecule)
- BTF3 (basic transcription factor 3)
- KEAP1 (kelch like ECH associated protein 1)
- DICER1 (dicer 1, ribonuclease III)
- GAD1 (glutamate decarboxylase 1)
- HDGFL3 (HDGF like 3)
- CHRNA2 (cholinergic receptor nicotinic alpha 2 subunit)
- PRKACA (protein kinase cAMP-activated catalytic subunit alpha)
- CLIC4 (CLIC family member 4)
- FHL1 (four and a half LIM domains 1)
- PAICS (phosphoribosylaminoimidazole carboxylase and phosphoribosylaminoimidazolesuccinocarboxamide synthase)
- GPR161 (G protein-coupled receptor 161)
- UBE3C (ubiquitin protein ligase E3C)
- NRAS (NRAS proto-oncogene, GTPase)
- GABRE (gamma-aminobutyric acid type A receptor subunit epsilon)
- LSR (lipolysis stimulated lipoprotein receptor)
- ASB1 (ankyrin repeat and SOCS box containing 1)
- CDC14A (cell division cycle 14A)
- ALDOA (aldolase, fructose-bisphosphate A)
- TMEM242 (transmembrane protein 242)
- CRK (CRK proto-oncogene, adaptor protein)
- STAT5B (signal transducer and activator of transcription 5B)
- ATG4B (autophagy related 4B cysteine peptidase)
- IFT81 (intraflagellar transport 81)
- CPNE6 (copine 6)
- ATP5F1C (ATP synthase F1 subunit gamma)
- CPOX (coproporphyrinogen oxidase)
- ERP44 (endoplasmic reticulum protein 44)
- CELA2B (chymotrypsin like elastase 2B)
- ARNT (aryl hydrocarbon receptor nuclear translocator)
- NCK2 (NCK adaptor protein 2)
- EXTL3 (exostosin like glycosyltransferase 3)
- OXCT1 (3-oxoacid CoA-transferase 1)
- NUP133 (nucleoporin 133)

Set: CPC012 PC3 24H-BRD-A51777634-10.0
